Gene list: 3hr acetamidofluorene
Species: Rattus norvegicus
Database: Enrichr library TG GATES 2020
Set type: genes differentially expressed in rat or human cells and tissues after a compound
Resource: https://toxico.nibiohn.go.jp/english/

Genes (521):
Aacs, Aars2, Abhd13, Abhd5, Acbd3, Ackr4, Acvr1c, Acyp1, Adamts1, Adcyap1r1, Adh7, Afg1l, Akr7a3, Alas1, ALDR5, Alg10, Alkbh1, Alkbh2, AMD2, Amz2, Anapc16, Anks4b, Por, Arhgap24, Arhgap6,
Arl4a, Arpc4, Arrdc3, Arrdc4, Tat, Atf3, Atosa, Atp1b1, Atrx, Azin1, Bcl2l11, Brd10, Brf2, Brwd1, Btg2, C11h21orf91, C1h11orf24, C1h6orf120, C4h2orf68, C5h1orf210, Calcrl, Casp3, Ccar1, Ccdc120, Ccdc127,
Ccn2, Ccnl2, Ccnt2, Cdc23, Cdc37l1, Cdk2ap2, Cdkl5, Cebpb, Cebpd, Celf1, Cflar, Chd7, Chic2, Chmp1b, Cidec, Cipc, Cirbp, Clic4, Clk1, Clk4, Cmc1, Cog7, Col1a2, Colgalt1, Coq10b,
Crot, Csnk1d, Csrnp1, Ctdsp2, Ctsl, Cyfip2, Cyp1a1, Cyp26a1, Cyp4a8, Cyria, Cyrib, Dact2, Dapk1, Dcaf13, Dcaf7, Dclre1a, Dclre1b, Ddx20, Ddx21, Dennd1b, Deptor, Det1, Dipk2a, Dlc1, Dlg3,
Dnaaf10, Dnmbp, Doc2g, Donson, Dusp1, Dusp6, Dusp7, Dyrk2, Dzip3, Ecscr, Edc3, Edil3, Ednrb, Efna1, Eif4e3, Ell2, Eml4, Enc1, Ercc8, Ermp1, Esrrg, Etfbkmt, Ets2, Exo5, Exph5,
Fabp12, Fahd1, Fam13b, Fam149a, Fam151b, Fam20c, Fam222a, Fam53a, Fastkd5, Fbxo27, Fbxo33, Fbxo5, Fbxw7, Fech, Fgr, Fkbp5, Flii, Fn3k, Foxo1, Frat2, Frk, Fxr1, Gadd45a, Gadd45b, Gar1,
Gart, Gclm, Gdf15, Glyat, GM20498, GM28035, Gng13, Golim4, Got1, Gpatch4, Gpnmb, Gpsm2, Gramd4, Greb1l, Grk5, Gstt1, Gucy1b1, Heatr1, Hectd2, Hes1, Hivep1, Hnrnpdl, Homer1, Hykk, Id3,
Id4, Ifnar1, Ifrd1, Ift25, Igfbp1, Il1r1, Il1rn, Ing3, Inhba, Inpp1, Inpp5f, Insig1, Ipp, Irf1, Irf2bp2, Irf6, Irx1, Itgae, Itgav, Jun, Kank1, Kank2, Kat6b, Khnyn, Kif16b,
Kin, Klf11, Klf13, Klf15, Klf4, Klf6, Klf9, Klhl42, Krt10, Lama3, Lamc1, Lcmt2, Ldhd, Lhfpl2, Lmcd1, LOC100361067, LOC100911534, LOC100911553, LOC100912041, LOC100912167, LOC100912602, LOC102546432, LOC102550246, LOC102550824, LOC102554026,
LOC102554883, LOC102555644, Lpar6, Lpin1, Lpp, Lrig3, Lrp5, Lrrc28, Lrrfip1, Lss, Luc7l3, Mab21l3, Mafb, Mafk, Mak16, Map1b, Map3k20, Marcks, Mboat1, Mcm10, Mdfic, Med1, Med7, Meis1, Mex3b,
Mfsd2a, Mid1ip1, Mlec, Mllt3, Mphosph10, Mphosph8, Mplkip, Msl3l2, Mt2, MTERF1A, Mtfmt, Mtrf1l, Mtss1, Mturn, Mxd4, Mxi1, Mylip, Myo1e, Myorg, NAIP3, Nat8f4, Ndufaf4, Nfkbiz, Nfrkb, Nip7,
Nmd3, Noct, Nol8, Nop58, Nos1ap, Nprl2, Nr2c1, Nr3c1, Ntmt1, Nudcd1, Nutf2, Oaf, Osgin1, Osgin2, Oxld1, P2rx5, P4ha1, Pabpc1l2a, Pak1ip1, Pank2, Papola, Pard3, Pawr, Paxip1, Pcdh18,
Pcnx4, Pdcd4, Pdcd7, Pde6d, Pdia4, Pdk4, Pdp2, Pds5b, Pdzrn3, Peli1, Pex11a, Pfkm, Phf6, Phf7, Pim3, Pkdcc, Pla2g12a, Pla2g4a, Plekha8, Plekhf1, Pmepa1, Pnrc1, Poglut3, Pold3, Polg2,
Polr1f, Pou2f2, Ppara, Ppargc1a, Ppargc1b, Ppcs, Ppfibp2, Ppil4, Ppm1a, Ppp1r15a, Ppp2r5e, Pprc1, Pptc7, Prcd, Prkaa1, Prkag2, Prkd3, Prps2, Ptpn3, Pvr, Rab30, Rab4a, Rad17, Rad23b, Rasd1,
Rassf1, Rassf3, Rb1, RBM12B1, Rbm14, Rbm34, Rdx, Rec114, Reep6, Rell1, Retreg1, RGD1559600, Rhob, Rhpn2, Rif1, Riok2, Riox1, Rnf141, Rnmt, Rnpc3, Rnps1, Rora, Rps6ka3, Rsbn1, Rsrp1,
Rtn4rl1, Rtp3, Rufy3, S100pbp, Sack1h, Sbk1, Scoc, Scrn1, Sdc4, Sds, Sec63, Setd5, Sfxn5, Sgk1, Sgsm2, Slbp, Slc13a5, Slc16a6, Slc19a2, Slc1a4, Slc20a1, Slc25a15, Slc25a25, Slc25a29, Slc25a32,
Slc25a33, Slc35e3, Slc38a2, Slc38a9, Slc46a3, Slc7a7, Sltm, Smap2, Smarca4, Snap23, Snrpb2, Snx16, Snx27, Son, Sox17, Sox4, Sppl3, Spring1, Sprtn, Spsb1, Srsf4, Srsf5, Srxn1, St7l, Stk35,
Stx2, Stxbp6, Syncrip, Syne1, Tardbp, Tbc1d14, Tcf21, Tcf7, Tcn2, TCPM1, Tent4a, Tent5c, Tgfb2, Tgif1, Thap3, Them4, Thoc2, Thoc5, Timm8a1, Tiparp, Tmed3, Tmem185b, Tmem63b, Tnfaip8l1, Tnfrsf11b,
Tnk2, Tnpo1, Tom1l3, Topbp1, Topors, Tp53rkb, Tppp, Tprn, Tpst2, Tram1, Trib1, Trib3, Trim36, Trio, Trmt6, Trmt61a, Tsc22d1, Tsc22d2, Tsku, Tsr1, Ttc9c, Tuba4a, Tyw1, Ube2d1, Ube2g2,
Ubn1, Ubxn8, Unc5cl, Uqcc6, Usp2, Usp36, Utp18, Utp25, Vcpip1, Vegfc, Vps41, Wasl, Wdr3, Wdr43, Whamm, Wnk1, Wsb1, Xiap, Yaf2, Yeats4, Zbtb35, Zcchc24, Zeb2, Zfand2a, Zfand5,
Zfc3h1, Zfp212, Zfp292, Zfp354a, Zfp385b, Zfp451, Zfp592, Zfp612, Zfp622, Zfp639, Zfp654, Zfp672, Zfp68, Zfp788, Zfp933, Zkscan1, Zmym4, Zmym5, ZNF638, Zwilch, Zzz3
